Organism: Homo sapiens
Source: Enrichr library RummaGEO DrugPerturbations 2025
Set type: genes differentially expressed after treatment with a drug or compound
Resource: https://rummageo.com/

Up-regulated or higher (1170):
AAK1 AARD ABCC8 ABI3 ABR ACAD11 ACKR3 ACP2 ADA ADA2 ADAM19 ADAMTS1 ADCK1 ADGRA2 ADGRG3 ADH6 ADRM1 AEBP2 AGA AGAP4 AGFG2 AGK AHDC1 AIF1 AKIP1
AKNA ALKBH8 ALOX5AP AMIGO2 AMOTL2 AMPH ANKDD1A ANKFY1 ANKRD18A ANKRD18B ANKRD20A1 ANKRD31 ANKRD54 ANKRD7 ANKS3 ANOS1 ANXA1 ANXA2R AOAH APBB1 APOBR APOL4 APOL6 AQP3 ARAP2
ARFRP1 ARG2 ARHGAP15 ARHGEF1 ARID3B ARL4C ARL6 ARMC7 ARRDC3 ARSG ASB8 ASCL2 ASPNAT ATF4 ATG10 ATP1B1 ATP6V0A4 ATP6V0E2 AURKC B9D1 BACC1 BAG3 BAG4 BAIAP2 BANP
BATF BBOF1 BBS4 BBS5 BCDIN3D BCHE BCL11B BCL2L1 BCL2L13 BEGAIN BEX3 BEX4 BHLHE23 BHLHE40 BICD1 BIRC3 BLOC1S5 BLZF1 BMPR1A BMPR1B BNIP1 BOLA1 BRD4 BRF2 BRINP2
BSCL2 BTAF1 BTBD8 C11orf65 C12orf60 C12orf75 C16orf54 C18orf54 C19orf44 C19orf47 C1orf162 C1orf216 C1orf35 C1QTNF1 C1R C22orf31 C2CD4C C3AR1 C3orf18 C4A C4orf33 C5orf34 C6orf47 C6orf89 CACNB1
CAPN7 CAPSL CASTOR1 CCDC120 CCDC138 CCDC142 CCDC174 CCDC180 CCDC181 CCDC57 CCDC71 CCL1 CCL3L1 CCL4 CCM2 CCNA1 CCNF CCR8 CCR9 CCSER2 CD1B CD1C CD1D CD1E CD2
CD244 CD247 CD28 CD300A CD38 CD3D CD3E CD44 CD69 CD7 CD79A CD96 CDC25B CDCP1 CDH2 CDK17 CDK5RAP1 CDKN2A CDKN2B CDX1 CELF5 CENPA CENPL CEP250 CEP43
CEP57 CEP85L CEP95 CFAP47 CFAP73 CFH CFTR CH25H CHD8 CHPF CHRM3 CHRNA9 CHST1 CIB2 CISD3 CISH CKLF CLCA1 CLDN15 CLEC3B CLEC4A CLHC1 CLIP4 CLK4 CLVS2
CMYA5 CNIH3 CNKSR2 CNTNAP1 CNTRL COG1 COL15A1 COL18A1 COL23A1 COL6A1 COLEC11 COQ5 CORO1A CORO2A CPNE5 CPT1B CPVL CR1 CR2 CRCP CREM CRYGN CSF1 CSNK1A1 CSRNP2
CTSD CTSH CTTN CTTNBP2 CTXN1 CUL7 CXCR5 CYB5D2 CYP20A1 CYP2U1 CYP4V2 CYSLTR2 CYSTM1 DAPK1 DBNDD2 DBT DCAF15 DCTN5 DCUN1D4 DDC DDIT3 DDX19A DDX39B DDX60L DEF6
DEFA4 DEFA5 DEFA6 DEFB4B DENND10 DENND2D DGKA DHCR24 DHFR2 DHX35 DICER1 DLEU7 DLG5 DMBT1 DNAJC15 DNAJC27 DNAL4 DOCK1 DOCK5 DOK2 DPP4 DRC10 DSCAML1 DTHD1 DTX1
DTX3 DTYMK DUSP12 DUSP6 DYNLT3 DYRK1B E4F1 ECHDC2 EDAR EFNA5 EGLN3 ELMOD3 ELOVL4 EMID1 ENPP4 EOMES EPC1 EPHA5 EPHB6 EPHX4 EPOR EPSTI1 ERBIN ERFL ERVK3-1
ESF1 ETF1 ETFBKMT ETS2 ETV4 EVL EWSR1 EXOG EZH2 F8A1 FAAP24 FAM110A FAM120C FAM131A FAM135B FAM161B FAM167A FAM169A FAM76A FAM78A FAM89A FBLN5 FBXL7 FBXO38 FBXO44
FCGBP FCRL4 FDFT1 FDX2 FGD2 FGD3 FGF11 FGF14 FGFR3 FGL2 FGR FHL2 FIRRM FKBP14 FKBPL FLNA FLT3LG FMNL1 FN1 FOXB1 FOXO3 FPGT FREM1 FRMD4A FRMD6
FSBP FSTL4 FUS FUZ FXR2 FXYD2 FXYD6-FXYD2 FYB1 FYCO1 FYRD1 GAB3 GABPB2 GABRP GADD45A GADD45G GALNT6 GARS1 GBP1 GCNT2 GCNT4 GDAP1 GDNF GGACT GGT1 GGT7
GIMAP1 GIMAP1-GIMAP5 GIMAP2 GIMAP5 GIMAP7 GIMAP8 GINS1 GLB1L2 GLDN GLIPR1 GLP1R GM2A GNAO1 GNG2 GNPDA1 GNPTAB GOLGA8K GOLT1A GON4L GORAB GPA33 GPC3 GPR158 GPR17 GPR180
GPR65 GPR68 GPRIN3 GPSM3 GRAMD1C GRAMD2B GRAP2 GRK5 GSPT2 GSTP1 GTF2A1 GTPBP10 GTSE1 GUCY1B1 GXYLT2 H1-0 H1-2 H1-3 H1-4 H1-6 H2AC1 H2AC11 H2AC12 H2AC4 H2AC6
H2AC7 H2BC1 H2BC12 H2BC13 H2BC15 H2BC17 H2BC18 H2BC3 H2BC4 H2BC5 H3C7 H4C15 H6PD HACE1 HAPLN3 HCFC2 HCLS1 HDAC4 HDHD2 HEATR6 HECTD2 HECW2 HELLS HELZ2 HEMK1
HEPH HES4 HES5 HGSNAT HIPK1 HMGCL HMGN2 HNRNPLL HORMAD2 HOXA3 HOXA6 HOXA7 HOXD13 HSF2BP HTRA1 HYCC2 ICOS IFI44 IFI44L IGFBP2 IGSF9B IKBKG IKZF4 IL10 IL1RAP
IL22RA2 IL27RA IL2RB IL2RG IL32 IL4R INPP5J INTS6 IRF9 ITFG2 ITGA1 ITGAE ITGB6 ITK ITPKB JAM3 JPH1 JUN KANSL3 KAT14 KCNA3 KCNIP3 KCNJ11 KCNK5 KCTD1
KCTD2 KCTD21 KCTD5 KCTD9 KDM5A KDM6A KIAA0232 KIAA0408 KIAA0753 KICS2 KIF18B KIF21B KIF7 KLF12 KLF6 KLHDC8B KLHL27 KLHL29 KLHL4 KLKB1 KPNA4 KRCC1 KREMEN1 LASP1 LAX1
LCA5L LENG1 LETM2 LIAT1 LIF LIN28B LIN37 LIN54 LOC102724023 LONP1 LPIN1 LRIF1 LRIG2 LRP12 LRP1B LRRC1 LRRC24 LRRC36 LRRC38 LRRC41 LRRC66 LSM11 LSM4 LSP1 LTB
LTN1 LYSMD1 LZTFL1 MAFB MAGED2 MAGED4 MAGOHB MAN2A1 MAP2K1 MAPDA MAPK7 MAPK8 MAPKAPK3 MARS1 MAST4 MATCAP2 MATK MATN4 MBNL1 MC5R MCPH1 MED12L METAP1 METTL27 MFAP4
MGME1 MICAL2 MIER2 MIGA1 MINDY4 MISO1 MLH3 MLLT3 MMAA MMD MMP1 MMP9 MMRN1 MNAT1 MOB1B MOB3A MORN1 MPPE1 MPZ MPZL3 MRPS18A MRPS6 MSANTD2 MTAP MTCL3
MTERF3 MTFR1L MTG2 MX1 MX2 MXD1 MYB MYBL2 MYL5 MYO7B N4BP1 NAA60 NABP1 NAPB NARS1 NBDY NBPF8 NCAM2 NCAPG NCBP3 NCDN NCR2 NCR3 NDFIP1 NDFIP2
NDST2 NDST3 NDUFAF5 NDUFB8 NECTIN3 NEDD1 NEK7 NEMP2 NETO1 NFATC2IP NFKBIL1 NFYB NICOL1 NINL NKX3-2 NLRP14 NMT1 NOTCH1 NOTCH3 NOXO1 NPAS2 NPAT NPEPL1 NPIPA8 NRF1
NSFL1C NSUN5 NT5C NUCB2 NUDT2 NUP37 NUP58 NUP98 OARD1 OAS3 OCIAD2 ODAD4 ODF2L OGDHL OLFML3 OLIG3 OR10A4 OR10A5 OR10T2 OR2AG2 OR2D2 OR6A2 OR9G9 ORC5 OSCP1
OSGEPL1 OTULINL OVCA2 OXNAD1 PABPC4L PAFAH2 PANK2 PAPPA2 PARS2 PCBP3 PCGF5 PCSK5 PCYT1B PDE10A PDE9A PDGFRB PDLIM2 PELO PEX12 PEX5L PEX7 PFKFB2 PGAP1 PGAP3 PGPEP1L
PHF19 PHIP PHOSPHO1 PIGT PIK3R5 PINLYP PISD PITX1 PKDREJ PKIA PLA2G2F PLAAT2 PLCH1 PLCL1 PLEKHF1 PLEKHG2 PLEKHH1 PLGLB1 PLPP3 PLPPR2 PNKD PNMA2 POC1B-GALNT4 POLI POLK
POLL POPDC2 POTEF POU3F2 PPIL1 PPP1R11 PPWD1 PRDX5 PRKAG1 PRKAR1B PRKCH PRKCQ PRMT7 PROS1 PRR33 PRSS27 PRTFDC1 PSD4 PSMC1 PSMC2 PSMD11 PSMD3 PSMF1 PSMG3 PSTPIP1
PTCD2 PTGDR2 PTP4A2 PTPN2 PTPN4 PTPRC PTPRCAP PTPRD PTPRN2 PTPRU PUDP PXYLP1 PYM1 QNG1 R3HCC1L RAB11FIP1 RAB24 RAB33A RAB35 RAB3D RAB6D RAB8B RAC2 RAD50 RAD51D
RAD52 RAD54B RALGAPA1 RALGAPB RALY RAMP2 RANBP2 RASA2 RASAL3 RASSF3 RBM43 RBMS1 RBMXL2 RBPJL RCC1L RDH10 RESF1 RETN REXO5 RFFL RFX1 RGL4 RGPD1 RGPD2 RGPD3
RGPD4 RGS1 RGS10 RGS18 RGS3 RHBDD2 RHBDD3 RIC8B RILPL1 RIMBP2 RIPK4 RITA1 RLN3 RNASEH2B RNF112 RNF141 RNF144A RNF145 RNF149 RNF166 RNF170 RNF24 ROPN1L RORB RORC
RRAS2 RSAD2 RTL6 RUNX2 RUNX3 RXRA RYR2 S100A11 S100Z SAMD10 SAMSN1 SATL1 SAYSD1 SCAF1 SCN2A SCN8A SCYL3 SECISBP2 SELPLG SENP8 SEPSECS SEPTIN1 SEZ6L2 SFMBT1 SFMBT2
SFTPA2 SH2D1A SH2D3C SH2D7 SH3PXD2A SHC3 SHISAL1 SHLD1 SIL1 SIM2 SIPA1L1 SIRPA SIRPG SKI SLA2 SLAMF1 SLAMF8 SLC10A7 SLC16A3 SLC16A5 SLC1A4 SLC25A20 SLC26A4 SLC2A3 SLC35F3
SLC35G2 SLC38A6 SLC3A2 SLC40A1 SLC4A10 SLC4A8 SLC67A1 SLC6A20 SLC7A11 SLC7A6OS SLC8B1 SLC9A8 SLCO1B1 SLF2 SLFN12L SLIT3 SMG9 SMIM29 SMOX SMPD3 SMPD4 SMURF2 SMYD4 SMYD5 SNCA
SNW1 SNX10 SOCS3 SPEF2 SPEG SPNS1 SPNS3 SPSB4 SQOR SSBP4 SSTR4 STAMBPL1 STAT4 STK17A STK17B STMN3 STOML1 STXBP5 SUPT6H SUSD4 SVIL SYNE2 SYNJ1 SYNJ2 SYNJ2BP
SYP TACC1 TADA2A TAF1A TAF1B TAGAP TANK TARP TASP1 TBC1D10A TBC1D10C TBC1D22B TBC1D26 TBC1D2B TBC1D32 TBCD TCF20 TCTN2 TDRKH TECPR2 TENM1 TESC TESK1 TESPA1 TEX19
TFAP2E TFE3 TFEC TG TGFB3 THAP3 THAP5 THAP6 THEM5 THEMIS TIRAP TLCD3A TLE3 TLX3 TMC8 TMED8 TMEM154 TMEM158 TMEM185A TMEM191B TMEM198 TMEM217 TMEM217B TMEM229B TMEM234
TMEM26 TMEM59L TMEM71 TMEM79 TMPRSS13 TMTC3 TNF TNFAIP8L2-SCNM1 TNFRSF10A TNFRSF10C TNFRSF1A TNFRSF25 TNFRSF4 TNFSF10 TNFSF11 TNFSF8 TNIP3 TNKS TNNT3 TNRC6C TOGARAM1 TOMM40L TOX4 TP53TG3F TP73
TPCN1 TPM2 TRAF3IP3 TRAM1L1 TRAPPC6B TRARG1 TRAT1 TREML2 TREML4 TRIM21 TRIM23 TRIM33 TRIM35 TRIM4 TRIM41 TRIM46 TRIM71 TRIP11 TRIP6 TRIT1 TRMT10A TRMT5 TRNT1 TRO TRPC6
TRPV2 TRPV6 TSC22D1 TSHZ1 TSHZ3 TSNARE1 TSSK6 TSTD2 TTC1 TTC33 TTC39B TTLL4 TUBG2 TXNIP TYMS U2AF1L4 UBASH3A UBE2D3 UBLCP1 UNC5C UNC5CL UPF1 USB1 USH1C USP15
USP35 USP37 USP44 UTY VANGL1 VAPB VEGFC VIPR2 VPS25 VPS35L VPS37D VSIR VWA5A WASHC1 WDR25 WDR55 WDR7 WHR1 WNK2 WT1 XG XKR3 XKR5 XRRA1 YARS1
YIPF5 YJU2B ZBED2 ZBED8 ZBED8L ZBTB14 ZBTB37 ZBTB40 ZC3H6 ZC3HC1 ZCCHC8 ZCCHC9 ZDHHC15 ZDHHC21 ZFAND2A ZFP2 ZFP28 ZFP36L2 ZFP62 ZFYVE9 ZIC5 ZIM3 ZKSCAN3 ZKSCAN7 ZMYM4
ZNF10 ZNF101 ZNF133 ZNF135 ZNF14 ZNF141 ZNF181 ZNF211 ZNF212 ZNF214 ZNF215 ZNF222 ZNF226 ZNF227 ZNF233 ZNF234 ZNF235 ZNF236 ZNF280B ZNF280C ZNF284 ZNF287 ZNF335 ZNF337 ZNF343
ZNF346 ZNF395 ZNF417 ZNF44 ZNF45 ZNF469 ZNF470 ZNF471 ZNF501 ZNF512B ZNF514 ZNF519 ZNF525 ZNF527 ZNF529 ZNF530 ZNF546 ZNF550 ZNF559-ZNF177 ZNF571 ZNF578 ZNF589 ZNF599 ZNF615 ZNF624
ZNF641 ZNF667 ZNF671 ZNF674 ZNF678 ZNF688 ZNF699 ZNF711 ZNF721 ZNF772 ZNF776 ZNF780A ZNF780B ZNF853 ZNF862 ZP4 ZSCAN18 ZSCAN20 ZSWIM3 ZXDA

Down-regulated or lower (1228):
A2M, AASS, ABCB4, ABCC4, ABCG2, ABHD17B, ABHD17C, ABHD4, ABHD8, ACAA2, ACADM, ACD, ACOT9, ACSM4, ACSS2, ACTL6A, ADAM15, ADAMTS9, ADCY6, ADCY9, ADD3, ADGRE5, ADGRF1, ADORA2B, ADSL,
AEBP1, AFDN, AFF3, AGAP1, AK1, AK3, AK4, AKAP1, ALDH1A3, ALDH3A2, ALG1L2, ALS2CL, AMMECR1, AMOT, AMOTL1, ANK1, ANK2, ANKLE1, ANKRD10, ANKRD63, ANKRD9, ANO10, ANO8, ANP32A, ANXA5,
APBB2, APOBEC3B, APP, AQP5, ARF1, ARHGAP10, ARHGAP35, ARHGAP44, ARHGAP9, ARHGEF2, ARHGEF40, ARL11, ARL3, ARL5A, ARMC12, ARMCX4, ARRDC2, ARSD, AS3MT, ASB13, ASL, ASS1, ATF6, ATP11C, ATP13A2,
ATP2A2, ATP4B, ATP5F1A, ATP6V1C2, ATP8A1, ATRNL1, AZU1, B3GALNT2, B4GALT2, BACH2, BAG2, BAHCC1, BAMBI, BCAS4, BCL11A, BCL2L2, BCL3, BCOR, BCR, BEST3, BIK, BLNK, BMP4, BMPR2, BPGM,
BPNT1, BRI3BP, BSPRY, BST2, BTK, BUB3, C13orf46, C14orf132, C1orf54, C1QL3, C22orf23, C3orf52, C5orf63, C9orf72, CABLES1, CACHD1, CACNA2D4, CACNB4, CALCB, CALD1, CALML4, CAMK1D, CAMSAP1, CAPN13, CAPRIN1,
CARD8, CARMIL1, CASP9, CATSPERZ, CBR3, CCDC112, CCDC122, CCDC14, CCDC182, CCDC195, CCDC50, CCDC69, CCDC71L, CCM2L, CCNG1, CCNJL, CCNO, CD163L1, CD19, CD22, CD24, CD55, CD59, CD74, CD79B,
CD9, CDC123, CDC42BPB, CDCA7L, CDIP1, CDK14, CDK18, CDK3, CDK9, CDYL, CEBPA, CECR2, CEP70, CERCAM, CERKL, CERS6, CETN3, CETP, CFAP251, CGAS, CHCHD10, CHCHD5, CHD7, CHKA, CHORDC1,
CHSY1, CIAO2A, CIDEB, CILK1, CKAP4, CLCC1, CLCN5, CLEC11A, CLEC14A, CLEC20A, CLEC2D, CLTA, CLTC, CMA1, CMIP, CMTM4, CMTM7, CMTM8, CNNM2, CNPY1, COA7, COL27A1, COMMD6, COPS2, CORO2B,
COX5A, COX6C, CPAMD8, CPM, CPNE2, CPNE7, CPXM1, CREB5, CRIM1, CRMP1, CRTAC1, CRTAP, CRYZ, CS, CSNK1G3, CSRP2, CTHRC1, CTNNA1, CTPS1, CTSS, CUEDC1, CUL1, CYB5A, CYBRD1, CYFIP1,
CYTH3, CYTH4, CYTIP, DACT1, DCAF5, DCLK2, DDIAS, DDIT4L, DDX19B, DDX24, DEMA1, DENND1A, DENND5A, DENND5B, DENND6B, DEPP1, DERL1, DGKE, DHX32, DIMT1, DIP2C, DIPK1B, DIS3, DLGAP2, DLL4,
DNAAF9, DNAJB5, DNMT3A, DNMT3L, DNTT, DOK3, DPEP2, DPF1, DPY19L1, DRAM1, DUSP19, DUSP4, DUSP7, DYNC1I2, DYRK3, EBF1, ECI1, ECI2, ECPAS, EEF2K, EEF2KMT, EFCAB13, EFHC2, EFNA3, EFNA4,
EFNB2, EGFL7, EGLN1, EHBP1L1, EHMT1, EIF2A, EIF2AK1, EIF2S3, EIF3D, EIF3E, EIF3H, EIF3L, EIF4B, EIF4E3, EIPR1, ELFN2, ELL2, ELL3, ELOVL2, EMP2, ENAH, ENC1, ENG, ENOX1, ENTPD4,
EOGT, EPHA4, EPHB4, EPHX1, EPS15, ERAP2, ERC1, ERG, ERGIC1, ERMP1, ERO1B, ERRFI1, ESAM, ETFRF1, EVC2, EVI5, EXD3, F2RL3, FABP5, FAIM, FAM107B, FAM114A1, FAM117A, FAM135A, FAM171A1,
FAM20C, FAM234B, FAM241A, FAM43A, FAM8A1, FAR1, FBLN7, FCGR2B, FCHO2, FEM1B, FFAR1, FGD4, FGF9, FGFR1, FGFRL1, FKBP5, FLOT1, FLOT2, FLT1, FMN1, FMNL2, FNIP2, FOLR2, FOXO1, FPGS,
FRAS1, FRY, FUBP3, FUCA1, FUT5, FXN, FXYD5, FYTTD1, FZD2, FZD7, GABRD, GALNT1, GALNT14, GANC, GAPVD1, GAREM1, GAS7, GCSAM, GCSH, GDF11, GGA2, GGH, GKAP1, GLDC, GLRX,
GLYAT, GNAI1, GNB4, GNB5, GNG11, GNG12, GNG7, GOLGA8A, GOLGA8B, GOLIM4, GOLM2, GP1BB, GPD2, GPM6B, GPR132, GPR176, GPR3, GPRIN1, GPSM2, GPT2, GPX1, GPX4, GRAMD1B, GRAPL, GRB10,
GRID2IP, GRINA, GRK2, GSN, GSTM4, GTF2A2, GTF2I, GYG1, H2AC14, H2AC20, H2AC21, H2BC21, HACD1, HDAC5, HDAC7, HDAC9, HDGF, HDHD5, HEBP1, HEY2, HEYL, HGFAC, HHEX, HIC1, HIP1,
HIVEP1, HIVEP2, HLA-B, HLA-DPA1, HLA-DQB2, HLA-DRA, HLA-F, HMGB1, HMGN5, HNRNPA1, HNRNPH2, HPS4, HRK, HRNR, HSPD1, HVCN1, HYAL2, HYLS1, IARS2, ICOSLG, ID3, IDH1, IFIT1, IFITM2, IFNLR1,
IFT81, IGF2BP3, IGLL1, IGSF3, IKZF2, IL17C, IL1B, IMPA2, INAFM2, INF2, INKA1, INO80C, INPP5B, INPPL1, INSC, INSR, INTS8, IPO5, IQGAP2, IRAG1, IRF2, IRF4, IRS2, ISCA1, ITGA4,
ITGA6, ITIH3, ITIH4, ITSN1, JARID2, JDP2, JPT1, JUP, KANK2, KANSL1L, KBTBD11, KCNA5, KCNAB2, KCNN4, KCNS3, KCTD15, KCTD3, KDF1, KDM1A, KDM2B, KDM5B, KIAA0040, KIAA0930, KIAA1586, KIF13A,
KIF16B, KIF20B, KLF2, KLF3, KLF9, KLHL24, KNOP1, KRABD3, KSR2, KTN1, KYAT1, L3MBTL3, LACC1, LAMC1, LAP3, LAPTM5, LARGE1, LARGE2, LATS2, LCN10, LCN6, LCN8, LDLRAP1, LENG9, LGALSL,
LGR5, LGR6, LHFPL6, LILRA2, LILRA4, LILRB1, LITAF, LLGL1, LLGL2, LMAN1, LMO2, LOC102724428, LOC102724560, LONP2, LOXL1, LPAR5, LPGAT1, LRP10, LRP11, LRRC14B, LRRC26, LRRC3B, LRRC8C, LRRC8D, LRRFIP1,
LRRK1, LSM14B, LSM3, LTB4R, LUZP1, LXN, LY86, LYAR, LYL1, LYN, LYPLA1, LZTS2, MAML3, MANBA, MAP3K13, MAP3K19, MAP3K20, MAP3K5, MAP7D3, MAPK12, MAPK6, MAPKAP1, MAPKAPK2, MARCHF3, MARCHF8,
MARVELD1, MAT2B, MCCC1, MDFI, MDK, MED12, MED9, MEF2C, MEF2D, MEIS2, MERTK, MEX3C, MIA3, MIB1, MICALL1, MICU1, MILR1, MKNK2, MLH1, MLXIP, MOB3B, MPIG6B, MPP3, MPRIP, MPST,
MRPL19, MSANTD3, MSANTD3-TMEFF1, MSR1, MSRA, MSX1, MT1F, MTCL1, MTERF2, MUC19, MUSK, MVB12B, MXD3, MYADM, MYLIP, MYLK, MYO10, MYO18A, MYO5C, MYO9A, MYORG, NADSYN1, NANS, NAP1L1, NASP,
NAV1, NAV3, NBPF10, NBPF14, NBPF3, NCAPD2, NCF4, NCOR2, NDRG4, NDST1, NECTIN2, NEDD4L, NEK3, NEK6, NEO1, NFATC2, NFIL3, NFIX, NHSL1, NIBAN2, NIN, NINJ1, NINJ2, NIPSNAP3A, NLN,
NLRC5, NLRP3, NMT2, NNT, NOL4, NOL8, NOP9, NOXA1, NPIPA2, NPY, NR3C2, NRARP, NRG3, NRGN, NRN1, NRP2, NSA2, NSMF, NT5DC1, NT5DC2, NT5DC3, NTNG2, NTPCR, NUDT14, NUDT16,
NUMA1, OAZ2, OCLN, OFD1, OGFRL1, OPRL1, OPTN, OR10AC1, ORAI2, ORAI3, OSBPL1A, OSBPL9, OSR2, OVCH2, P2RX1, P2RX7, P2RY8, PABPC1, PABPC4, PACSIN2, PACSIN3, PAG1, PAICS, PAOX, PARP1,
PAX5, PBXIP1, PCDH9, PCDHGA7, PCDHGB1, PCDHGB3, PCDHGB7, PCDHGC3, PCYOX1, PCYT2, PDCD6IP, PDCL, PDE4A, PDE4B, PDE4D, PDE8A, PDE8B, PDIA6, PDK2, PDLIM1, PDLIM7, PDZD7, PELI3, PER3, PFKL,
PFKM, PGA4, PGM2L1, PHACTR1, PHKB, PHLDB1, PHLPP1, PIGU, PIK3AP1, PIK3CG, PITPNC1, PITPNM2, PLAUR, PLCB3, PLCG2, PLD6, PLEKHG4B, PLOD1, PLP2, PLXNB1, PLXNC1, PM20D2, PMEPA1, PODXL, POLR1G,
POPDC1, POPDC3, POU2AF1, POU3F3, PPARA, PPFIBP1, PPID, PPIP5K2, PPP1R18, PPP1R3B, PPP1R9B, PRAG1, PRDX1, PRDX5, PRELID2, PRICKLE1, PRKAG2, PRKAR2A, PRKCD, PRKD2, PRKRA, PRNP, PROSER2, PRPSAP1, PRR20G,
PRR23E, PRSS51, PRXL2C, PSAT1, PSD3, PSME3, PTCH1, PTDSS1, PTGES3L, PTGFRN, PTK2, PTK2B, PTK7, PTMA, PTP4A3, PTPN11, PTPN6, PTPRF, PTPRJ, PTTG1, PXDN, PYCR1, QRSL1, RAB11A, RAB13,
RAB17, RAB26, RAB27A, RAB34, RAB3IP, RAB5B, RABGAP1, RABL6, RAD23B, RAG2, RAI14, RALGDS, RAPGEF2, RAPGEF3, RAPGEF4, RARG, RASA3, RASD1, RASGRP2, RASIP1, RASSF3, RAVER2, RBBP4, RBBP6, RBFA,
RBFOX2, RBM34, RBM4B, RCAN1, RCAN2, RDX, RECQL, REP15, REPS1, RERE, RGMB, RGS12, RGS19, RHBDF2, RHEX, RHOB, RHOBTB3, RIC1, RIDA, RIMKLB, RIPK2, RNF122, RNF130, RNF135, RNF139,
RNF144B, RNF4, RNPEP, RP1L1, RPL11, RPL12, RPL14, RPL17-C18orf32, RPL19, RPL22, RPL26, RPL27A, RPL28, RPL30, RPL32, RPL36AL, RPL37, RPL38, RPL4, RPL6, RPL7, RPL8, RPS11, RPS15A, RPS17,
RPS2, RPS20, RPS23, RPS24, RPS25, RPS26, RPS4X, RPS4Y2, RPS6, RRAGB, RRM2B, RSL24D1, RTF1, RTN4RL1, RUSC2, RXFP4, S100A1, S100A4, S100A6, SAMD4A, SAMD7, SAT2, SCAND3, SCARB1, SCARB2,
SCARF1, SCMH1, SCML1, SCML2, SCN4A, SCUBE1, SDAD1, SEC14L2, SECISBP2L, SELENOK, SEMA3F, SEMA4A, SEMA6C, SEPTIN11, SEPTIN5, SERINC5, SERPINB9, SERPINH1, SERTAD2, SESN3, SESTD1, SET, SETD6, SFRP5, SFXN3,
SGMS1, SGSM3, SGTB, SH2B2, SH2D3C, SH2D4B, SH3RF1, SHANK1, SIAE, SIDT1, SKIC3, SLAIN1, SLC12A6, SLC16A14, SLC17A9, SLC18B1, SLC1A3, SLC22A16, SLC25A13, SLC25A28, SLC25A4, SLC26A9, SLC27A1, SLC2A11, SLC2A13,
SLC2A5, SLC35F2, SLC37A4, SLC38A1, SLC39A6, SLC41A1, SLC44A1, SLC44A2, SLC48A1, SLC4A7, SLC5A10, SLC7A8, SLC9A7, SLC9C1, SLC9C2, SLCO5A1, SMAD1, SMAD5, SMAP2, SMARCA2, SMARCB1, SMARCD2, SMC6, SMIM14, SMIM3,
SMTN, SMURF1, SNAI1, SNAP23, SNTB2, SNX14, SNX22, SNX24, SNX25, SNX8, SOCS6, SORBS1, SOX12, SOX7, SPA17, SPATC1L, SPATS2L, SPI1, SPINT1, SPIRE1, SPOPL, SPRED1, SPRY2, SPRYD7, SPTA1,
SPTBN1, SPTBN2, SPTSSA, SRGN, SRRD, SSBP2, ST3GAL1, ST3GAL5, ST6GAL1, STARD13, STARD9, STC2, STIM2, STIMATE, STK38, STRBP, STT3A, STX3, STX7, STX8, STXBP2, SULF2, SUN2, SUPT16H, SUSD3,
SVIP, SWAP70, SYK, SYNE3, SYT15B, TAF7, TBC1D14, TBC1D4, TBC1D5, TBC1D8, TBL1Y, TBXA2R, TCF7L1, TCF7L2, TCFL5, TCIRG1, TCL1A, TCL1B, TDRD7, TEC, TENM4, TENT5B, TERT, TET2, TEX14,
TGFBR2, TGIF1, THEMIS2, TIMP2, TIPE1, TIPE2, TLCD4, TLE1, TLE4, TLR1, TLR4, TMCO4, TMEM106B, TMEM117, TMEM123, TMEM183A, TMEM192, TMEM210, TMEM220, TMEM255B, TMEM263, TMEM54, TMEM63A, TMEM9, TMPRSS4,
TMT1A, TMT1B, TMTC2, TMX4, TNFAIP3, TNFRSF1B, TNFRSF21, TNFSF4, TNS1, TOMM20, TOMM5, TOP2B, TOPORS, TP53I11, TPD52, TPD52L2, TPO, TPP2, TPST1, TPT1, TRAFD1, TRAK1, TRAP1, TRERF1, TRIB1,
TRIM22, TRIM25, TRIM36, TRIM38, TRIM44, TRIM45, TRIM47, TRIM5, TRIM6-TRIM34, TRIO, TRNP1, TRPM2, TSC22D4, TSKU, TSPAN13, TSPAN14, TSPAN15, TSPAN18, TSPAN3, TSPAN33, TSPAN8, TSPAN9, TSTD1, TTC14, TTC3,
TTC7A, TTF1, TTYH3, TUBB4B, TULP4, TWF1, TWSG1, TXK, TXNDC5, TYW2, UACA, UBA7, UBASH3B, UBE2E1, UBE2E2, UBE2J1, UBE2Q1, UBTD2, UBXN10, UGDH, UGT3A2, UHRF1, UNC13A, UNC13B, UNC5D,
UNC93B1, USP13, USP27X, USP3, USP46, USP53, USP6NL, USP7, UVRAG, UXS1, VASH2, VCL, VDAC1, VDR, VIM, VNN2, VPREB1, VPS13B, VPS18, VPS26A, VPS35, VPS37B, VSIG10, VSIG2, WASF1,
WASHC4, WDFY2, WDFY4, WDR45B, WNT9A, WWC3, XKR4, XYLT1, YBX3, YJU2, YPEL1, YPEL2, YPEL3, ZBED4, ZBTB7A, ZBTB7B, ZC3H12D, ZCCHC14, ZCCHC18, ZCCHC24, ZCCHC7, ZEB2, ZFP36L1, ZHX2, ZKSCAN2,
ZMIZ1, ZMYM5, ZMYND19, ZNF114, ZNF124, ZNF22, ZNF296, ZNF395, ZNF512, ZNF518B, ZNF608, ZNF618, ZNF619, ZNF629, ZNF652, ZNF670, ZNF703, ZNF704, ZNF717, ZNF768, ZNF791, ZNF792, ZNF821, ZNF827, ZNG1A,
ZSCAN16, ZSWIM6, ZYG11B

Gene list: GSE174498,GSE174500 0 V 1 ASPARAGINASE HUMAN
Study: GSE174498, GSE174500
